Organism: Homo sapiens
Source: Harmonizome dataset Tahoe Therapeutics Tahoe 100M Perturbation Atlas
Set type: drug perturbation
Association: gene-drug perturbation associations by differential expression of gene following drug perturbation
Measurement: gene expression by RNA-seq

Increased expression (100):
LAMB3, AGAP1, RPS3, RPL37A, ACTG1, PLEC, RPS12, RPL37, SMAD3, RPS17, EEF2, GULP1, DDX5, HLA-C, HLA-B, PLSCR1, LOC112694756, HSPA8, IGFBP3, BCAR3, BACE2, RPL35A, EIF4H, DOCK1, RACK1,
RPL13A, RPL41, SRRM2, AFDN, RPS27A, ARRDC3, HNRNPU, PRRC2A, RPS18, AGO2, MPRIP, ZMIZ1, RPL27, AHNAK2, MYO5B, SRSF5, ADAMTS9, CDK13, MAPK14, ASS1, NACA, JAK1, SVIL, FLNA, RPS8,
RPTOR, HNRNPH1, ATP11A, SAMD4A, TDRD7, SLC12A7, ZHX2, ABTB2, ARHGEF11, CUL4A, NUMA1, IFIT1, RPL10A, RPL12, HERC4, RPL34, BTBD9, TNIP1, CAPN2, EIF4G1, PITPNC1, DIP2C, STK10, CEP250, PATJ,
PPP1R15A, ELAVL1, DAPK1, AKAP12, RPL26, KCNK1, GMDS, NPC1, GTPBP2, PTPRG, PMM2, PARP12, SUPT5H, APP, VEGFA, EIF3A, VAPB, DENND1A, EIF4B, RPS27, SIN3B, NFE2L1, ASXL2, PLEKHG1, FZD6

Decreased expression (100):
GAPDH, PABPC1, PTMA, GPRC5A, LY6E, DLG1, HMGA1, TMSB10, LDHA, EPS8, HSP90B1, CCNL1, FNDC3B, POTEF, EMP1, TOP2A, NUCKS1, RPS6, LAMA4, TSC22D2, KRT19, TPT1, EZR, FAM3C, SMC4,
RBM39, FOSL1, TMEM123, B2M, TXNIP, ANLN, UBE2H, UGCG, IFI27, CANX, PGK1, PCBP2, PKM, LOC102724023, ERO1A, APLP2, PHLDB2, S100A10, MKI67, NDRG1, PARP14, PTBP3, TNFRSF21, CD2AP, TM4SF1,
KRT8, HSPA5, F3, RPS15, MYO6, NPEPPS, KMT2E, GOLGA4, SERPINB1, C3, FUT8, CALM2, ECT2, CENPF, EHF, RPS24, RPS23, ITCH, EGR1, P4HA1, PICALM, YBX3, YWHAZ, RLF, RIOK3,
PTPN14, DIAPH3, P4HB, TGM2, VIM, H3-3B, PPDPF, AHNAK, ANXA2, TRA2A, TPI1, RAB7A, CDCP1, KDM2A, PLAU, RPL28, KRT18, UBA6, TBL1XR1, WWC1, CTNNB1, SPAG9, UBC, PTK2, SETD5

Gene set: Elagolix sodium_Panc 03.27
Elagolix sodium perturbation in Panc 03.27 cell line (Tahoe Therapeutics)
